LJP005 SKBR3 24H-nilotinib-10
Homo sapiens, Enrichr library LINCS L1000 Chem Pert

Set type: genes differentially expressed after treatment with a drug or compound
Resource: https://clue.io/

Up-regulated or higher (102):
PTPN3, LCN2, SLC11A2, MAFF, TMEM158, CEBPD, CBS, PHGDH, CXCL8, PSMB8, SOD2, MBNL2, CXCL1, MMP12, C3, SQOR, RARRES1, BTG1, PLIN2, GLRX, IL7R, ADM, MTSS1, HLA-F, TMEM45A,
IFNGR2, PSAT1, SGK1, BHLHE40, LDHB, MT1G, VNN1, STC2, NTRK2, EFEMP1, ROBO1, IKBKE, TSPAN7, PLCB1, SFRP1, DRAM1, FXYD5, ATF3, LY75, HLA-A, S100A10, SULF1, EFNA1, BIRC3, HLA-G,
GRAMD2B, CCL20, FBLN1, GSAP, HLA-B, CCL2, CFB, CAPG, RELB, PLAAT4, FABP1, RASGRP1, MMP9, SERPINF1, TNFAIP3, S100A9, CBR3, LGALS3, PLBD1, SPARC, TNFAIP2, TNIP1, HLA-C, PDZK1IP1, PRNP,
C1S, PSMB9, LTF, CSTA, IFITM3, CD1E, NIBAN1, RCN1, SLC2A3, DDIT4, SLC5A6, SDC4, IFITM1, VIM, OLFM4, AMOTL2, CD44, NFKBIA, RIPK2, GBP2, SLC2A6, MT1X, GAL, IL32, SERPINA3,
SLC5A3, ICAM1

Down-regulated or lower (44):
ACTA2 ADH1B AGR2 BMI1 CA2 CD36 CORO1A ELN EPCAM FABP4 FAS FHL1 FOLR1 GPX3 HBB HS3ST1 LAP3 LAPTM5 LEPR MARCKS MLPH MSRB2 NEFL NHERF1 PRKACB
PRKCD REEP1 RHOB SELENOP SERINC3 SERPINE1 SIX1 SMC1A SPDEF SPINT2 SRPX TFF1 THAP11 THBD TSC22D3 TSPAN13 TTC39A VWF XBP1
